Des KO mouse GSE41363 sample 2387
Mus musculus, Enrichr library Gene Perturbations from GEO

Study: GSE41363
Set type: genes differentially expressed after knockdown, knockout, mutation or overexpression of the named gene
Resource: http://www.ncbi.nlm.nih.gov/geo/

Up-regulated or higher (349):
1200015M12Rik, Aamdc, Abcg2, Acot10, Acot9, Acyp2, Aldh1a1, Alpk3, Ank3, Ankrd10, Apobec2, App, Arid5b, Arl1, Arl6ip5, Arpc2, Arpc5l, Art3, Asph, Atp1b4, Atp5f1c, Atp5f1e, Atp5me, Atp5mk, Atp6ap2,
Atp6v1d, Avpi1, Azin1, BC094435, Bex1, Bnip3, Btbd1, Cacng1, Calm2, Capza2, Casq2, Cav3, Ccn2, Cdkn1a, Cfl2, Chchd2, Cmbl, Cnbp, Cnih4, Col3a1, Cox14, Cox17, Cox6c, Cox7a1, Cox7a2,
Coxfa4, Cpe, Csde1, Csnk1a1, Csrp3, Cst3, Ctsl, Cxcl1, Cyb5r1, Cystm1, Dbi, Dcn, Ddit4l, Dynll1, Eef1a1, Eef1b2, Egf, Egr1, Eif1, Eif3e, Eif3f, Eif4ebp1, Emc2, Ero1a, Fau,
Fh1, Fhl1, Fkbp3, Fos, Fxr1, Fxyd1, Gdi2, Glul, Cycs, Gm10221, Gm10268, Gm10269, Gm10335, Gm12191, Gm13430, GM19420, GM19558, Gm19579, Gm2710, Gm3150, Gm5805, Gm6788, Gm9790, Gpc1, Gpx1,
Gpx4, Grb14, Gsn, Gstp1, H2bc13, H2bc4, H3f3b, Hcfc1r1, Hectd1, Hexa, Hhatl, Hipk3, Hmgb1, Hmgn1, Hmgn2-ps1, Hsbp1, Idh3b, Igdcc4, Irs1, Itgb1bp2, Itm2a, Itm2b, Ivns1abp, Jtb, Kat2b,
Klf9, Klhdc2, Ktn1, Laptm4a, Lgals1, Lmo7, Lmod2, LOC100044627, LOC100503055, LOC100503721, LOC630855, Lrrc2, Lrrc58, Malat1, Map2k3, Mapkapk5, Mbnl1, Mef2c, Mgp, Mgst3, Mlf1, Morf4l1-ps1, Morf4l2, Pfn2, Mrpl33,
Mt1, Mt2, Mybph, Mycbp2, Myl1, Mylpf, Myom2, Myot, Myoz2, Ndufa1, Ndufa13, Ndufa2, Ndufa5, Ndufa6, Ndufb11, Ndufb3, Ndufb5, Ndufc2, Neat1, Nipsnap2, Nme2, Npm1, Nudt7, Nutf2, Oaz1,
Oaz1-ps, Paip2, Parp3, Pdcd5, Pdcl3, Pdk4, Pdlim5, Peg3, Pgk1, Phlda3, Phtf2, Picalm, Pigp, Pkig, Plekho1, Plp2, Plpp1, Pomp, Popdc3, Ppa2, Ppm1b, Ppp1r14c, Prnp, Prss23, Psma2,
Psma3, Psma4, Psma5, Psma6, Psma7, Psmb3, Psmb4, Psmb6, Psmc2, Psmc3, Psmd12, Psmd14, Psmd6, Psmd8, Ptma, Ptx3, Ramp1, Rap1a, Rbbp7, Rbm3, Rbx1, Rdx, Retreg1, Rgcc, Rheb,
Rhoq, Rmnd5a, Rnase4, Rnf7, Rnh1, Romo1, Rpl10a, Rpl11, Rpl13, Rpl14, Rpl17-ps10, Rpl21, Rpl23, Rpl23a, Rpl24, Rpl26, Rpl27, Rpl27a, Rpl28, Rpl34, Rpl35, Rpl35a, Rpl36al, Rpl36a, Rpl37a, Rpl37rt,
Rpl38, Rpl39, Rpl4, Rpl41, Rpl6, Rpl7, Rpl7a, Rplp0, Rplp1, Rplp2, Rps11, Rps12, Rps13, Rps14, Rps15a, Rps16-ps2, Rps17, Rps20, Rps21, Rps23, Rps24, Rps25, Rps26, Rps27a, Rps27l,
Rps28, Rps29, Rps3a1, Rps4x, Rps5, Rps7, Rps8, Rps9, Rtn4, Rtraf, S100a10, S100a13, S100a16, S100a4, S100a9, Sar1b, Sat1, Schip1, Sdf2, Sdhaf4, Sec61g, Selenop, Selenot, Sem1, Serf2,
Serpina3n, Serpinb1a, Serpinb6a, Serping1, Sfr1, Sgcg, Skp1, Slc47a1, Sln, Smpx, Smtnl1, Snrpe, Snx3, Sorbs1, Spcs1, Srp14, Srp19, Stmp1, Sucla2, Sumo2, Sun2, Swi5, Tacc2, Tmbim1, Tmed2,
Tmem126a, Tmem37, Tmod4, Tnnt3, Tob1, Tomm20, Tpd52l1, Trdn, Tsc22d1, Tspan13, Tspo, Ube2e1, Ube2g1, Ubxn2a, Uqcc2, Uqcrb, Uqcrh, Usp25, Vldlr, Wsb2, Ybx3, Zfand5, Zfp526

Down-regulated or lower (251):
2310061I04Rik, Acaa2, Acadm, Acadvl, Aco2, Acta1, Actc1, Actn3, Adipor2, Adss1, Aimp2, Ak1, Alas2, Alpk2, Amfr, Ampd3, Anapc5, Ankrd1, Ankrd13a, Ankrd2, Aqp1, Arhgdia, Asb5, Atf3, Atp1b1,
Atp1b2, Atp2a1, Atp5f1a, Atp5f1b, Atp5f1d, AY036118, Bag3, Bckdk, Bsg, Ca3, Calm1, Calr, Capn3, Casq1, Cav1, Ccn1, Ccng1, Cd74, Cdc34, Cfl1, Chac1, Chchd10, Cited2, Ckmt2, Clu,
Col4a1, Col4a2, Col6a2, Coq9, Cox4i1, Cox8b, Cpt1b, Crip1, Ctdnep1, Ctdsp1, Ctsb, Ctsd, Cyc1, Dennd4b, Des, Dap3, Dnaja1, Dnaja4, Dnajb1, Drap1, DUSP13, E2f4, E2f6, Echs1, Eci1,
Eef1a2, Eef2, Egln1, Enah, Eno1b, Esam, Fabp3, Fastk, Fbxo32, Fgf1, Flnc, Gapdh, Gas6, Gatd3a, Glrx, Gm13889, Gm16374, GM3601, Gm4076, Gm5526, Gnpat, Got1, Got2, Gpcpd1, Gpt2,
Gpx3, Gstm2, H19, Hadha, Hax1, Hba-a2, Hbb-b1, Hbb-b2, Hbegf, Hibadh, Higd2a, Hmga1b, Hsp90aa1, Hspa1a, Hspa1b, Hspa8, Hspb1, Hspb2, Hspb8, Hspd1, Hspe1, Hsph1, Idh2, Idh3g, Ifitm2,
Ifitm3, Igfbp5, Immt, Inpp5a, Isca1, Jph1, Jun, Lmcd1, Lpl, Ly6a, Ly6c1, Macrod1, Manf, Mapkapk2, Mcrip2, Mettl22, Mfn2, Mknk2, Mlf2, Psap, Mtfp1, Mustn1, Myh2, Myh4, Myl3,
Myl6, Mylk2, Myo18a, Myod1, Ndufa3, Ndufa8, Ndufa9, Ndufs1, Ndufs2, Ndufs8, Ndufv1, Nr1d1, Nrap, Nudt3, Nudt4, Ogdh, P4hb, Pabpc4, Pacrg, Pcbp2, Pde4dip, Pdha1, Pdk2, Pdlim7, Pfkm,
Pfn1, Pgm2, Phb1, Phka1, Phkg1, Phpt1, Pink1, Pkm, Polr2m, Ppp1cc, Ppp1r15a, Ppp1r1a, Prdx5, Prdx6, Prkaca, Psmb7, Psme1, Ptp4a3, Tns1, Pygm, Rab5if, Rac1, Rbm38, Rcan1, Rhob,
Rhot2, Rnf10, Rps15, Rrad, Rtn2, Ryr1, Scn1b, Sdha, Sdhb, Sdhc, Selenow, Serpinh1, Sgk1, Shisa2, Slc16a3, Slc25a11, Slc25a3, Slc25a39, Slc2a4, Slc37a4, Smarcd3, Smyd2, Sparc, Sqstm1, Srpra,
Srxn1, Suclg1, Synpo2, Me1, Tecr, Tex2, Thbs4, Timm23, Tle5, Tmem223, Tmem38a, Tmsb4x, Tnfrsf12a, Tnnc2, Tpm2, Trp53inp2, Tspan7, Tuba1a, Txnip, Ugp2, Uqcrc1, Uqcrfs1, Vdac1, Vegfb, Xirp1,
Ywhae
